Organism: Homo sapiens
Source: Harmonizome dataset NIBR DRUG-seq U2OS MoA Box Gene Expression Profiles
Set type: drug perturbation
Association: gene-drug perturbation associations by differential expression of gene following drug perturbation
Measurement: gene expression by RNA-seq

Increased expression (9):
FTL, TRIM16, RPL34, TIMM8B, TXNRD1, FTH1, PRDX1, BEST1, CSNK2B

Decreased expression (2):
- NABP1 (nucleic acid binding protein 1)
- RRAD (RRAD, Ras related glycolysis inhibitor and calcium channel regulator)

Gene list: AC-99-ZN13_10uM
Dose=10uM, Ethoxzolamide, CA2 inhibitor;CA4 inhibitor;CA1 inhibitor;CA7 inhibitor targeting CA1, CA3, CA4, CA5A, CA7, CA8, CA11, CA5B, CA10 (Novartis, 3295)
Link: https://pubchem.ncbi.nlm.nih.gov/compound/3295
